Gene set: BB-04-TN61_10uM
Species: Homo sapiens
Database: Harmonizome dataset NIBR DRUG-seq U2OS MoA Box Gene Expression Profiles
Description: Dose=10uM, Cloperastine (Novartis, 2805)
Link: https://pubchem.ncbi.nlm.nih.gov/compound/2805
Set type: drug perturbation
Association: gene-drug perturbation associations by differential expression of gene following drug perturbation
Measurement: gene expression by RNA-seq

Decreased expression (1):
- RPL11 (ribosomal protein L11)
